Organism: Homo sapiens
Source: Enrichr library LINCS L1000 Chem Pert
Set type: genes differentially expressed after treatment with a drug or compound
Resource: https://clue.io/

Up-regulated or higher (45):
- ABCA1 (ATP binding cassette subfamily A member 1)
- AKAP13 (A-kinase anchoring protein 13)
- AMPH (amphiphysin)
- APMAP (adipocyte plasma membrane associated protein)
- ARID4B (AT-rich interaction domain 4B)
- ATP2B2 (ATPase plasma membrane Ca2+ transporting 2)
- CD320 (CD320 molecule)
- CD63 (CD63 molecule)
- CDC14B (cell division cycle 14B)
- CDHR1 (cadherin related family member 1)
- CMAS (cytidine monophosphate N-acetylneuraminic acid synthetase)
- CUL9 (cullin 9)
- DENND2D (DENN domain containing 2D)
- DLEC1 (DLEC1 cilia and flagella associated protein)
- ECPAS (Ecm29 proteasome adaptor and scaffold)
- ERLIN1 (ER lipid raft associated 1)
- HHLA1 (HHLA1 neighbor of OC90)
- HLA-DRA (major histocompatibility complex, class II, DR alpha)
- IL17RC (interleukin 17 receptor C)
- IL6ST (interleukin 6 cytokine family signal transducer)
- IPO5 (importin 5)
- IQSEC3 (IQ motif and Sec7 domain ArfGEF 3)
- ITCH (itchy E3 ubiquitin protein ligase)
- ITM2B (integral membrane protein 2B)
- KAT8 (lysine acetyltransferase 8)
- KCND3 (potassium voltage-gated channel subfamily D member 3)
- KCNK5 (potassium two pore domain channel subfamily K member 5)
- KIAA0319L (KIAA0319 like)
- LRTM1 (leucine rich repeat transmembrane protein 1)
- MPP3 (MAGUK p55 scaffold protein 3)
- NPRL3 (NPR3 like, GATOR1 complex subunit)
- NPTN (neuroplastin)
- OASL (2'-5'-oligoadenylate synthetase like)
- OGT (O-linked N-acetylglucosamine (GlcNAc) transferase)
- PLEKHH3 (pleckstrin homology, MyTH4 and FERM domain containing H3)
- RAP2A (RAP2A, member of RAS oncogene family)
- RRN3P1 (RRN3 pseudogene 1)
- SEC23A (SEC23 homolog A, COPII component)
- SMYD3 (SET and MYND domain containing 3)
- SYNRG (synergin gamma)
- TADA3 (transcriptional adaptor 3)
- TAPBPL (TAP binding protein like)
- TMEM230 (transmembrane protein 230)
- TSKU (tsukushi, small leucine rich proteoglycan)
- ZNF768 (zinc finger protein 768)

Down-regulated or lower (36):
ARL4C, ATP5PO, ATRX, BABAM2, BBIP1, BBS4, BEX4, BFSP2, CACNA1I, CBFA2T2, CCDC88A, CCNF, CD44, CEP85, CFLAR, CUL5, CYP2A7, DOCK6, EPB41L1, FAM120A, FEN1, FGFR1, FXR1, GBE1, GCAT,
GLP2R, GOLPH3, GYG2, HEMK1, MAP3K4, SBSPON, TBC1D31, UBE2J1, ZNF83, ZSCAN18, ZSCAN2

Set: CPC004 HA1E 24H-ru 24969-10.0
